Organism: Homo sapiens
Source: Enrichr library RummaGEO DrugPerturbations 2025
Set type: genes differentially expressed after treatment with a drug or compound
Resource: https://rummageo.com/

Up-regulated or higher (429):
ABCA12 ACTA2 ADAM10 ADAMTSL4 ADCY6 ADGRG6 AHR AKAP17A AKAP9 ALCAM ALDH1A3 ANAPC2 ANKRD34B ANKRD50 ANKZF1 ANXA1 AP1G1 APLP1 APOD AREL1 ARFGAP1 ARHGEF11 ARL14EPL ASIC3 ATM
ATP1B1 ATP6V1D ATP8B2 AVIL BAG5 BCL6 BDKRB2 BICDL1 BNIP1 BOD1L1 BORCS7 BPNT2 BRWD1 BTG2 BUD23 C1orf52 C20orf204 C4A CA4 CAB39 CAPN5 CAV1 CAV2 CCDC78 CCN2
CCNG1 CCNK CCNL2 CDK10 CDK5RAP3 CDK6 CDKN2B CDPF1 CECR2 CELSR3 CEP290 CGGBP1 CHKB CHRD CKMT1B CLASP1 CLASRP CLBA1 CLCC1 CLDN1 CLDN15 CLEC3A CLMN CMBL CNPY3
COG3 COL11A2 COQ10B CPEB4 CPT1B CRTAP CXorf38 CYFIP2 DCAF6 DCAF8 DDB2 DDX23 DDX27 DDX46 DDX51 DDX55 DGUOK DHRS2 DIAPH2 DIS3 DKK1 DNAJB4 DNAJC16 DOCK10 DOCK8
DQX1 DRAM1 DRG2 DSG2 DUSP10 DUSP4 DYNC2H1 DYRK1B DZIP3 E4F1 ECD EDA2R EDIL3 EIF1AD EIF2A EIF4B ELF3 ENC1 ENPEP EPAS1 EPHA2 EPM2AIP1 ESCO1 ESYT2 ETFA
F11R FAF2 FAM107B FAM110C FAN1 FASN FGF13 FOXD4L5 FUT9 GABARAPL2 GBA2 GDF15 GDI1 GGA1 GGNBP2 GHITM GIGYF1 GIMAP5 GOLGA2 GOLGA3 GOLGB1 GOSR1 GPRC5A GRHL3 GTF2H3
HECTD1 HLTF HMCN1 HS6ST3 HTR7 ICE1 IFFO2 IGFBP2 IGFBP5 IKBIP IKBKG INPP4B INPP5K INTS3 IQCN ITGB6 JAG1 KCNJ3 KCNJ8 KCNN4 KDM4A KDM6B KHDC4 KIAA1143 KLC4
KLHL17 KLHL28 KLHL5 KRIT1 KRT4 L1CAM LACTB LARP7 LCAT LGALS8 LIMA1 LIMCH1 LIN7A LPIN3 LRATD1 LRPPRC LRRC45 LSG1 LTB4R LTB4R2 LTBP3 LXN MAN1A1 MAN2A2 MAP3K3
MAP3K9 MAPK8IP3 MCF2L MCM3AP MDM2 MED23 MED6 METTL16 MIB2 MPG MREG MSANTD2 MTHFD2L MXD4 MYL12A MYO1B MYSM1 NAPSA NBPF11 NBPF12 NCOA3 NEDD9 NEIL1 NELFCD NEURL4
NHS NLRP4 NOP9 NOTCH2NLC NR2F2 NR3C1 NRP1 NSUN2 NT5C2 NUDT4 NUP160 OCA2 OR11A1 ORC3 P2RX2 P3R3URF-PIK3R3 PCF11 PDCD6 PDZRN3 PGM5 PHF20L1 PIAS3 PIGG PIK3R3 PLCG1
PLK2 PLXNB1 PMEPA1 PNPLA8 PNRC1 POLG2 POLGARF POLH POLI PPIL3 PPP1R15B PPP1R2B PPP1R3C PRKAB1 PRODH PRP4K PRPF3 PRPF38B PRPF39 PRPF4 PRPF6 PRPF8 PSMD6 PTPN13 PTPRN2
PTPRU PXMP2 QKI RAB27B RAB40B RAD52 RAD54L2 RBM22 RBM3 RBM33 RBM39 RBM5 REEP5 RND3 RNF144B RPS27L RRM2B RRN3 RSKR S100A1 SAP18 SAP30BP SART1 SEC23IP SEC24C
SEMA3E SEMA5A SESN1 SETDB1 SF3B1 SH3BGRL SIPA1 SIRT7 SLC12A2 SLC34A3 SLC35A1 SLC38A1 SLC38A2 SLC43A2 SLC46A3 SLC4A3 SLC60A2 SLC9A7 SMAD3 SMC6 SNRNP200 SOCS4 SON SORL1 SPATA18
SPTA1 SREK1 SRGAP1 SRP54 SRP9 SRSF5 ST3GAL1 ST3GAL4 ST8SIA4 STARD13 STK11IP STK38 STOM STON2 STRADA SUN1 SUSD6 SYCP2 SYNGAP1 SYNJ2BP SYNPO SYTL1 SYTL2 SYTL4 SYVN1
TACC1 TACSTD2 TAF1 TAMM41 TANC1 TATDN1 TBC1D9 TBX4 TCF7L1 TCTA TENT2 TFPI TGFB2 TGFBI TGOLN2 THOC2 THUMPD1 TIGAR TMCO1 TMEM175 TMPRSS4 TNFAIP8 TNFAIP8L2-SCNM1 TNFRSF10C TNS3
TP53 TP53INP1 TRERF1 TRIM3 TRIM41 TRPS1 TSPYL2 TSSC4 TSTD2 TUBGCP6 TUG1 TUT1 U2AF1 UBE4A UBXN7 UGDH UNC13A USP20 USP21 USP53 USPL1 UTP23 VEZF1 VTA1 WASHC2C
WASL WDR59 WWC2 WWC3 XPNPEP3 YME1L1 YTHDC2 ZBED6 ZBTB37 ZBTB46 ZKSCAN1 ZMAT3 ZMYM5 ZNF202 ZNF219 ZNF24 ZNF263 ZNF350 ZNF428 ZNF654 ZNF692 ZNF704 ZNF75D ZNF830 ZNF862
ZNG1A ZNG1B ZNG1E ZZEF1

Down-regulated or lower (769):
AARS1, ABCA3, ABHD11, ABHD2, ACADVL, ACD, ACP2, ADNP, AFAP1L2, AFDN, AGPAT5, AIF1L, AK6, AKR1A1, ALDH1B1, ALDH6A1, ALDOC, ALG1, AMDHD2, AMER1, ANAPC7, ANP32A, ANP32E, ANXA9, AREG,
ARF6, ARHGAP11A, ARHGAP33, ARHGEF35, ARHGEF39, ARL6IP1, ARMCX2, ARMCX3, ARMCX6, ARPC1B, ASF1B, ASL, ASNS, ASS1, ATL2, ATL3, ATP2C1, ATXN7L1, AURKB, B4GALNT1, B4GALT1, BAG3, BCKDK, BEND3, BEX3,
BIRC5, BLM, BPHL, BRD2, BTBD6, C11orf98, C12orf43, C17orf58, C18orf54, C5orf15, C6orf52, CABLES2, CALCR, CALHM2, CALM2, CALR, CANX, CAPRIN1, CARD19, CARD8, CBR1, CBX2, CC2D2A, CCDC117, CCDC136,
CCDC138, CCDC97, CCNA2, CCNB1, CCNB2, CCNI, CCNY, CCNYL1, CCT4, CCT5, CDC25A, CDC25B, CDC25C, CDC34, CDC37, CDC45, CDC6, CDCA3, CDCA4, CDCA8, CDK1, CDK2, CDK2AP1, CDK9, CDKN1B,
CDKN2C, CDKN3, CDT1, CDV3, CEBPG, CELSR1, CELSR2, CENPF, CENPH, CENPI, CENPL, CENPN, CENPU, CEP128, CEP55, CEP78, CHAF1B, CHRNA5, CHST8, CIP2A, CKAP5, CLDN7, CLN6, CLSPN, CLTC,
CMC1, CMC2, CNBP, COA3, COG6, COL6A2, COL9A2, COPG2, COPS6, COTL1, COX15, CPT2, CRKL, CRTAC1, CRYL1, CSE1L, CSTF2, CTNNAL1, CTPS1, CTSD, CTSV, CTTN, CUL7, CXXC5, CYB561,
CYB561A3, DAND5, DARS2, DBF4, DBNDD1, DBNL, DDIAS, DDX1, DDX10, DDX6, DECR1, DESI2, DHCR24, DHCR7, DHFR, DHTKD1, DHX9, DIAPH1, DKC1, DLGAP5, DMAC1, DMKN, DNAJC5, DNMT1, DPY19L1,
DR1, DSN1, DTD1, DTL, DTYMK, DYM, DYNLL1, DYNLT2B, E2F1, E2F2, ECE1, ECPAS, EED, EIF2AK1, EIF2AK4, EIF2B2, EIF3A, EIF3J, EIF4G1, EIF4G2, EIF4H, EIF5AL1, ELAPOR1, ELOF1, ELOVL6,
ELP2, EML4, ENAH, EPB41, EPB41L1, ERBIN, ERCC1, ERCC6L, ERLIN1, ERV3-1, ESPL1, ESR1, EXOC7, EZH2, FAH, FAM117B, FAM120AOS, FAM167A, FAM185A, FAM217B, FANCA, FANCD2, FANCG, FANCI, FBXO21,
FBXO7, FBXW8, FDFT1, FDPS, FEN1, FGFR4, FGFRL1, FKBP4, FKBP5, FLII, FLNB, FMN1, FNBP1, FOXM1, FOXP1, FOXRED2, FPGS, FREM2, FSCN1, FSD1, FTH1, FURIN, FZR1, GABPB1, GALC,
GALK1, GALNT12, GALNT15, GAPDH, GATA3, GCDH, GDF11, GDI2, GEMIN4, GEMIN5, GGA2, GINS2, GINS4, GLYR1, GMEB1, GMNN, GNAQ, GNAS, GNG4, GNL2, GNPDA1, GPAA1, GPRIN1, GPSM2, GSTM4,
GTF2A1, GTF3C6, H1-0, H1-2, H2AJ, H2AZ1, H2AZ2, H2BC11, H3-3B, HACD2, HACL2, HADHB, HDAC2, HERC5, HERC6, HIBADH, HIF1A, HIP1, HJURP, HLA-A, HLA-E, HMBS, HMG20B, HMGB1, HMGB3,
HMGCL, HMGCR, HMGN2, HNRNPA0, HNRNPAB, HNRNPF, HNRNPK, HNRNPR, HNRNPU, HOMER3, HPS1, HPS6, HR, HSP90AB1, HSPA1A, HSPA1B, HSPA5, HSPB1, HTATIP2, IGFBP4, IL17RD, IMPA2, INPP5F, INVS, IPO11,
IPO4, IRAK1, IRS2, ISCA1, ISOC1, ITGA6, ITPK1, JAK1, JAK2, JARID2, KAT6B, KCNK6, KCTD15, KDELR3, KDM1A, KDM1B, KHDRBS1, KIF11, KIF12, KIF1B, KIF20A, KIF20B, KIF23, KIF4A, KPNA2,
KPNB1, KRT19, LARP1, LCA5L, LDLR, LFNG, LMBR1, LMNB1, LMO1, LNPK, LOC102724560, LOC112694756, LPCAT1, LRFN4, LRP8, LRRFIP1, LTBP1, LYRM1, MACROH2A1, MAFB, MAGED1, MAN1A2, MANF, MAP7, MAPT,
MAT2A, MCCC1, MCM10, MCM4, MCM7, MCMBP, MEAF6, MEIS3, MEPCE, MEST, METTL15, METTL4, MGME1, MICU1, MINDY1, MKI67, MLKL, MMAB, MND1, MOB1A, MOCOS, MPND, MPP2, MRPL12, MRPL15,
MRPL23, MRPL30, MRPL34, MRPL35, MRPS15, MRPS34, MRPS7, MSH5, MSH6, MST1R, MTHFD1, MTMR11, MUC1, MUSK, MVD, MYB, MYBL2, MYO1D, MYO1E, MYORG, NAA50, NAB2, NAE1, NALF2, NAT8,
NCAPG2, NCKAP1, NDUFAF3, NDUFB8, NEIL2, NEIL3, NEO1, NHERF1, NHP2, NKAIN1, NLN, NME4, NMRK1, NOP56, NQO2, NRAS, NREP, NSD2, NT5C, NT5C3B, NTHL1, NUCB2, NUDCD1, OAS3, OAT,
OAZ1, OAZ2, OPHN1, ORAI2, ORMDL2, OSGIN1, P2RX4, PABPC4, PACSIN3, PAGR1, PAICS, PAIP1, PAM16, PANX2, PARP1, PBK, PCBD1, PCK2, PCLAF, PCYOX1, PDCD5, PDIA6, PDSS1, PDZK1, PELI3,
PELP1, PFKP, PGR, PHGDH, PHTF1, PI16, PI4KA, PIGQ, PIMREG, PIR, PKIB, PKMYT1, PLAA, PLK1, PLPBP, PMEPA1, PMPCB, PNKP, PNMA1, PNRC2, POC1A, PODXL, POLA1, POLA2, POLE3,
POLR1A, POLR2A, POLR3G, POMGNT2, POP7, POTEF, PPA2, PPCS, PPDPF, PPHLN1, PPIF, PPP1CB, PPP1R7, PPP2R1B, PPP2R2C, PPY, PRDX3, PRIM1, PRIM2, PRKDC, PRLR, PRR11, PSMA4, PSMC5, PSMC6,
PSMD1, PSMD11, PSMG3, PTBP1, PTMA, PUM3, PUS1, PUS7, PYCR1, PYGL, R3HDM1, RAB13, RAB29, RAB31, RAB5IF, RABEPK, RACGAP1, RAD54B, RAD54L, RAMP3, RAN, RAP1GDS1, RAPGEFL1, RASGRP1, RASL11A,
RBBP8, RBL1, RBM14-RBM4, RBM15B, RBM24, RBMX, RCC2, RECQL4, RFC2, RFC5, RHNO1, RHOB, RHOBTB3, RMI2, RMND1, RNASEH2A, RNF115, RPE, RPL22L1, RPN2, RPRD2, RPS2, RRM2, RRP1B, RSU1,
RTN4, RWDD2B, SACK1D, SAMHD1, SBK1, SCAPER, SCD, SCFD1, SDK2, SEC14L2, SELENOW, SEPHS2, SERBP1, SERTAD2, SET, SF3B3, SFXN1, SFXN2, SFXN5, SGK1, SGO1, SH3BP5, SHCBP1, SHLD2, SHTN1,
SIAE, SIAH2, SKA3, SLC19A1, SLC1A5, SLC24A1, SLC25A10, SLC25A13, SLC25A21, SLC25A24, SLC26A1, SLC26A2, SLC29A1, SLC2A4RG, SLC39A6, SLC7A1, SLC7A11, SLC7A2, SLC7A5, SLFN5, SLITRK4, SLTM, SMARCC1, SMG7, SMOX,
SMPDL3A, SMUG1, SNAPIN, SNX30, SOD1, SORD, SPAG5, SPATC1L, SPC24, SPC25, SPNS1, SPPL2A, SRMS, SRSF6, SSNA1, SSRP1, SSX5, STARD10, STAT1, STAU2, STC2, STMN1, SUMF2, SUMO2, SURF2,
SUSD3, SWI5, SYK, SYNCRIP, SYTL5, TACC3, TACO1, TAF15, TALDO1, TARBP1, TARS1, TBC1D4, TBL1X, TBL2, TCF19, TCOF1, TET1, TET2, TEX10, TEX2, TFPI2, TH, THAP4, THSD4, TIAM1,
TICRR, TIMELESS, TK1, TLCD1, TLCD3A, TLNRD1, TMED8, TMEM120B, TMEM147, TMEM14A, TMEM164, TMEM60, TMEM64, TMOD3, TMX1, TNIP2, TNPO1, TOMM40L, TOP2A, TP53BP2, TPD52L1, TPI1, TPM3, TPX2, TRAIP,
TRIB3, TRIM25, TRIM37, TRIM59, TRIOBP, TRIP13, TRMT2B, TSLIG3A, TSPAN6, TUBB, TUBB4A, TUBB4B, TUBG1, TXNDC12, TXNDC5, UBAP2L, UBE2C, UBE2D2, UBE2G1, UBE2Q2, UBE2R2, UBE2V1, UBE2Z, UCHL5, UCK2,
UHRF1, ULK2, UNG, UQCRC2, USF2, USO1, USP27X, USP32, USP7, UTP4, VCP, WASF2, WASHC5, WDFY1, WDHD1, WDR3, WDR75, WDR77, WWC1, XBP1, XKRX, XPO6, XPOT, XTBD1, YBX1,
YTHDF3, YWHAG, ZBED1, ZBTB14, ZBTB2, ZBTB38, ZFP64, ZG16B, ZHX2, ZNF32, ZNF326, ZNF43, ZNF496, ZNF620, ZNF664, ZNF703, ZNF737, ZNF761, ZRANB3

Set: GSE236497,GSE236500 1 V 0 PEMRAMETOSTAT HUMAN
Study: GSE236497, GSE236500
